Compound: finasteride
Species: Homo sapiens
Database: DSigDB
Evidence: expression signature from Connectivity Map microarrays

Up in HL60 cells (1):
ABCA1

Up in PC3 cells (1):
- LINC00273 (long independently transcribed non-coding RNA 273)
